Organism: Homo sapiens
Source: Harmonizome dataset Tahoe Therapeutics Tahoe 100M Perturbation Atlas
Set type: drug perturbation
Association: gene-drug perturbation associations by differential expression of gene following drug perturbation
Measurement: gene expression by RNA-seq

Increased expression (100):
PLCB1 SAMD4A APOB VCL ERRFI1 SDC4 AGAP1 NKD1 BCL2L1 HIVEP2 IGF2BP2 DSPP SMURF2 SVIL ABTB3 GPAM EEF1A1 LMCD1 DCBLD2 PDLIM5 PTCHD4 MYH9 FOXP1 USP34 VMP1
ATXN1 RERE EIF4G3 STAU1 SNTB1 UBR4 ASAP2 ABTB2 ITGAV GRB10 ARIH1 CAMTA1 MYO1E ITGB1 ANKRD1 WAC CRIM1 UBASH3B FAM107B IGF1R ZNF644 SIPA1L1 INTS6 CLIC4 PSME4
SPTBN1 CORO1C CFB RAPGEF6 RPL11 RBM39 EXT1 LIMS1 PRRC2C PCBP2 CTNNA1 BAIAP2L1 A2M ERN1 ITGA2 SLC38A2 SLC20A2 AHNAK CANX KDM3A LPP DIAPH1 PICALM PACSIN2 MCL1
GMDS RABGAP1L MRTFA DENND4A AFDN NPM1 FRMD5 TOP1 PEG3 SHB PTPRG ZBTB38 TNFSF14 GCLC MACF1 MKLN1 LCOR HNRNPC TM4SF1 SEPTIN9 ZSWIM6 ANKRD11 UBQLN1 ARHGEF18 DNAH17

Decreased expression (100):
SERPINA1, SERPINA3, IGF2, AKAP12, SERPINE1, TIMP1, MT2A, ENO1, CP, IGFBP1, FTL, GAPDH, C3, PLIN2, AHSG, TMSB10, ZMYND8, FNDC3B, CAMK2N1, MARCKS, NDRG1, PTTG1IP, LOC112694756, RPL37A, MAGI2,
IFI6, SLC7A2, EML4, TFPI, OSMR, RNASET2, GDF15, RPS12, PERP, RNF19A, TMEM51, HS2ST1, APOA1, VPS54, MAML2, GSE1, ARFGEF3, LDHA, PDGFB, SCD, SPATS2L, APOE, PHYHIPL, APOA2, IFITM1,
ATP10A, ARHGAP18, ZFP36L2, CALD1, WDR45B, TMEM45B, SQSTM1, ATP1B1, CYB5R3, KTN1, RPL28, GLRX, IFITM2, ITGA1, GNAS, TXNIP, MDM2, ID2, MBNL3, MTUS1, PRXL2A, CRLS1, WNK1, SOX5, MXI1,
EEF2, RASGRF2, TPI1, PRAG1, UBE2E1, FERMT1, EIF2AK2, HMGA1, RBPJ, RPL37, ARHGAP5, RSF1, DSG2, PIAS2, MAPK14, CCDC146, WWC1, RPL30, MATN3, HLA-A, INSIG2, HLA-E, PKM, PPARG, PCBP1

Set: Lumateperone (tosylate)_HepG2/C3A
Lumateperone (tosylate) perturbation in HepG2/C3A cell line (Tahoe Therapeutics)
